BRD-K99545815_HY-10459_PC3_6.0_h_10.0_um
Homo sapiens, Harmonizome dataset LINCS L1000 CMAP Signatures of Differentially Expressed Genes for Small Molecules

Set type: small molecule perturbation
Association: gene-small molecule associations by differential expression of gene following small molecule perturbation
Measurement: gene expression by L1000 assay

Increased expression (81):
1060P11.3, A2M, ABCD3, ACADM, ADA2, ADGRF5, AEBP1, AGA, ARG2, ATP7A, BEX3, BLNK, C3, C7, CADM1, CALD1, CCR5, CD36, CDH1, CERS6, CHN2, CLEC2B, CLGN, CLIC4, CLIC5,
COL11A1, COL1A2, COL3A1, COL4A5, DDR2, EIF5A, EPYC, FOLR1, GJA1, GNG10, GSN, GSTM3, H2BC5, HGF, HLA-DQA1, HLA-DQB1, HS2ST1, IDH2, IFT57, IGFBP2, IL13RA2, INA, ISYNA1, KRT8, LGALS3BP,
LTB, MAGEA3, MAN1A1, MDFIC, MFAP2, NTS, PDLIM3, PLS3, PPFIBP1, PRG2, PRKCI, PSPH, PTGS1, RARRES2, RBP1, RGCC, RNASE6, RUBCNL, SCG2, SCNN1A, SDC2, SEMA3C, SORT1, STC1, TMSB15A,
TNFSF4, TNNC1, TPM2, TUSC3, VTCN1, ZSCAN18

Decreased expression (248):
ABCF3 ABL1 ACBD3 ADAMTS5 ADNP ADO ADRB2 ALKBH1 AQP3 ARF6 ARHGEF3 ARID1A ARL4A ASF1A AURKA AUTS2 BACH1 BAG3 BAG5 BASP1 BAZ1A BIK BLCAP BRD2 BRPF1
BTG1 CBR3 CCNA2 CCNF CD44 CD70 CDC25A CDC25B CDCA4 CDK7 CDKN1B CDKN2AIP CDR2 CEBPB CEBPZ CENPA CEP192 CEP76 CGRRF1 CHD7 CHERP CNOT4 COA1 COIL CREBBP
CX3CR1 CXCL1 DAXX DBF4 DCP1A DDX28 DEFB1 DKK1 DNAJB1 DNAJC2 DNMT3B DUSP14 DUSP4 DUSP5 DUSP6 DUSP7 DYRK1A EFHD2 EHD1 EIF5 ENC1 FADD FAM222B FASTKD5 FBXO11
FOSL1 FOXC1 FOXO3 FRAT2 GEMIN4 GNE GNL3 GPATCH8 GPRC5A GRWD1 GSPT2 HMGCS1 HMOX1 HOMER1 HOXA10 HOXA11 HSP90AA1 HSPA1A HSPA6 HSPH1 IER5 IL6R IMP3 ING3 IRS2
ISG20L2 JADE1 JADE2 JMJD1C JMJD6 KANSL2 KAT6A KDM2A KEAP1 KLF4 KLK11 KRT14 KRT7 LDLR MAFF MAP2K3 MAP3K4 MAPK6 MARCKS MCL1 MED17 MEPCE MKNK2 MRFAP1L1 MRPS2
MSH6 MSL2 MTPAP MYC MYLIP NCALD NET1 NGDN NKX3-1 NOP56 NOTCH2 NOTCH2NLA NRIP1 NRN1 NUP62 NUP98 NXT1 OSER1 PARP2 PATZ1 PDGFA PER2 PFKP PHF20 PHLPP1
PIK3R1 PLK2 PLK4 PNMA1 POLR1C POP7 PPM1D PPP1R15A PPRC1 PROM1 PTGER4 RAE1 RAP2B RBM12 RBM15 REL RGS2 RIN2 RIOX1 RLF RNF111 RNF139 RNF19B RNMT RNPS1
RPL36AL RPP14 RPP38 RREB1 RRP1B RUNX3 S100P SACS SCAF8 SCGB2A2 SERTAD2 SETD1B SETD5 SFN SIX2 SLC20A1 SLC30A1 SLPI SMAD3 SMAD7 SMG8 SNIP1 SNX11 SOX4 SOX9
SPATA2 SPRY2 STIL STK17A SUV39H1 TACC2 TACC3 TAF4 TASOR2 TBP TCN1 TENT5A TGFBR3 TGIF1 TIMM22 TLE1 TM4SF1 TMEM11 TNFRSF11B TRIM27 TRIM32 TSC22D2 TSKU TUBB2A TUBB4B
TXLNA UAP1 UBE3A USP1 UTP3 VEZF1 WDR82 WEE1 WIPF2 YTHDF3 ZBTB35 ZC3H4 ZCCHC2 ZCCHC8 ZFP36L2 ZNF12 ZNF200 ZNF22 ZNF263 ZNF281 ZNF443 ZNF473 ZNF574
